BD-65-VV48_10uM
Homo sapiens, Harmonizome dataset NIBR DRUG-seq U2OS MoA Box Gene Expression Profiles

Dose=10uM, Mesalamine, PPAR Gamma Inhibitor;Non-Steroidal Antiinflammatory Drugs targeting PPARG (Novartis, 4075)

Link: https://pubchem.ncbi.nlm.nih.gov/compound/4075
Set type: drug perturbation
Association: gene-drug perturbation associations by differential expression of gene following drug perturbation
Measurement: gene expression by RNA-seq

Increased expression (25):
- KISS1 (KiSS-1 metastasis suppressor)
- ATP6V0B (ATPase H+ transporting V0 subunit b)
- TGM2 (transglutaminase 2)
- MMP9 (matrix metallopeptidase 9)
- TIMP1 (TIMP metallopeptidase inhibitor 1)
- HMGA1 (high mobility group AT-hook 1)
- MT2A (metallothionein 2A)
- RPLP2 (ribosomal protein lateral stalk subunit P2)
- SAA4 (serum amyloid A4, constitutive)
- HRNR (hornerin)
- SAA2 (serum amyloid A2)
- NNMT (nicotinamide N-methyltransferase)
- FAU (FAU ubiquitin like and ribosomal protein S30 fusion)
- ID3 (inhibitor of DNA binding 3)
- ARPC1B (actin related protein 2/3 complex subunit 1B)
- SCG5 (secretogranin V)
- CD63 (CD63 molecule)
- ITGB5 (integrin subunit beta 5)
- RPL31 (ribosomal protein L31)
- RPL18A (ribosomal protein L18a)
- RANGAP1 (Ran GTPase activating protein 1)
- RPL38 (ribosomal protein L38)
- PQBP1 (polyglutamine binding protein 1)
- TMSB10 (thymosin beta 10)
- HDAC5 (histone deacetylase 5)

Decreased expression (20):
TMSB4X, TPM1, COL1A1, CALB2, ENAH, S100A10, EDN2, MARCKSL1, CYB5A, MDK, CPA4, FSCN1, COBL, PDLIM1, CLU, TNNT1, KRT80, KRT17, FSTL1, SPARC
